Organism: Mus musculus (genes given as human orthologs)
Source: Harmonizome dataset RummaGEO Gene Perturbation Signatures
Set type: gene perturbation
Association: gene-gene perturbation associations by differential expression of genes across RNA-seq samples from NCBI GEO
Measurement: gene expression by RNA-seq

Increased expression (232):
AASS, ABCC1, ABHD17A, ABRAXAS2, ABTB2, ACADS, ACVR2A, ADAM2, ADAMTSL4-AS2, ADGRL2, AGMO, AGTR2, AIFM3, ALAS1, ANK2, ANKRD42, ARHGEF33, ART3, ASCL1, ATR, BAK1, BFAR, BRMS1, BTBD8, C17orf100,
C2orf69, C3orf80, C5orf63, CA14, CACNA2D3, CALCA, CAPRIN2, CBX7, CCN2, CCR10, CDH8, CEBPG, CEP164, CEP70, CFAP43, CFAP52, CFAP61, CFAP69, CHGB, CHN1, CHODL, CLEC11A, CPXM2, CRABP1, CRADD,
CSNK1G3, CSRP1, CUL5, CYB561D1, CYP2R1, DIDO1, DMAC2L, DNAJC13, DNAL1, DOCK1, DSE, EBAG9, EEF1AKMT2, EHBP1L1, EID3, ELL2, EN2, ENO4, EPPK1, ERAS, ERFE, ETFA, ETFDH, EXOC3L4, FAM117A,
FAM151B, FAM24A, FAM53B, FAT3, FBXO17, FBXO34, FDXACB1, FRMPD4, FSTL4, GABRA1, GALNT12, GCNT1, GOLT1B, GPAT3, GPC5, GPCPD1, GPN3, GPR158, GTPBP8, GUCY1A2, GUCY1B1, HEXIM1, IFT70B, IGFN1, IGHMBP2,
INTS12, KAT2B, KDM4D, KIAA1328, KLHL15, KPTN, LEMD3, LGALS3, LGALS9, LGI3, LHFPL1, LHFPL3, LPGAT1, LRFN5, LRRC19, LRRIQ3, LRRN3, LRRTM4, LTN1, LY86, LZIC, MAML1, MAN1A1, MANEAL, MAP2K2,
MAP3K12, MAPKAPK5, MCCC2, MCM8, MED30, MED31, MEF2A, MEGF9, MIP, MKRN3, MRM1, MRPS15, MRTFA, MTHFS, MYOD1, N4BP2L1, NAPG, NCAPD3, NDUFAF3, NECTIN4, NEIL2, NFAT5, NOD1, NPHP3, NR1H4,
NR2C1, NR3C1, NUBP2, NUP153, OSBP, PBDC1, PCDHAC1, PCDHB2, PDGFC, PDZD2, PEX3, PGAP2, PHF7, PKD2L2, PKLR, PPIP5K1, PPP1R16B, PPP2CB, PPP4R1, PRKCH, PRKD3, PROB1, PRRC1, PTPRU, RAB7B,
RBM26, RCOR3, REPS2, RHOBTB3, RIBC2, RRAGD, S100A13, SAMD4A, SCGN, SCN7A, SEC61A2, SENP5, SEPHS2, SESTD1, SLAMF8, SLC16A4, SLC25A21, SLC39A10, SLC66A2, SMYD1, SNTN, SNX18, SOS1, SPATA1, SPTSSB,
SQLE, SRSF12, SRSF9, SSBP1, STAB1, STAM2, STAT5A, STK36, SUGP1, SWAP70, TAF1B, TCF7, TCF7L2, TEX26, THUMPD3, TMPRSS11D, TMX4, TNFRSF19, TRAF3IP2, TRIQK, TTC21A, TTC7B, USP9X, WDR93, ZBTB39,
ZC3H12A, ZFP57, ZFYVE16, ZKSCAN8, ZNF536, ZNF697, ZNRF2

Set: GSE119498_2_v_5_setd5_mouse
cfc 1h wt strain c57bl/6j left hippocampus ca region age adult (2 3.5 months old) wild type vs hc ko strain c57bl/6j left hippocampus ca region age adult (2 3.5 months old) cmv cre setd5 fl/+ (RummaGEO, )
Study: GSE119498
Link: https://rummageo.com/term-search?q=GSE119498
